Organism: Homo sapiens
Source: Enrichr library LINCS L1000 Chem Pert
Set type: genes differentially expressed after treatment with a drug or compound
Resource: https://clue.io/

Up-regulated or higher (93):
- DHPS (deoxyhypusine synthase)
- TAF1A (TATA-box binding protein associated factor, RNA polymerase I subunit A)
- ACOX3 (acyl-CoA oxidase 3, pristanoyl)
- ANXA7 (annexin A7)
- DERA (deoxyribose-phosphate aldolase)
- HSP90B1 (heat shock protein 90 beta family member 1)
- WASHC3 (WASH complex subunit 3)
- TAF4 (TATA-box binding protein associated factor 4)
- PTK2B (protein tyrosine kinase 2 beta)
- DNAI2 (dynein axonemal intermediate chain 2)
- ZNF148 (zinc finger protein 148)
- ANKRD6 (ankyrin repeat domain 6)
- CACNG4 (calcium voltage-gated channel auxiliary subunit gamma 4)
- ZNF821 (zinc finger protein 821)
- ANKRA2 (ankyrin repeat family A member 2)
- HNF4G (hepatocyte nuclear factor 4 gamma)
- TBC1D1 (TBC1 domain family member 1)
- LMO4 (LIM domain only 4)
- UMPS (uridine monophosphate synthetase)
- DOCK6 (dedicator of cytokinesis 6)
- AASS (aminoadipate-semialdehyde synthase)
- NAP1L1 (nucleosome assembly protein 1 like 1)
- MARCKS (myristoylated alanine rich protein kinase C substrate)
- DDX28 (DEAD-box helicase 28)
- CEP76 (centrosomal protein 76)
- TCF21 (transcription factor 21)
- DICER1 (dicer 1, ribonuclease III)
- CPD (carboxypeptidase D)
- BFSP2 (beaded filament structural protein 2)
- CAPZA2 (capping actin protein of muscle Z-line subunit alpha 2)
- SH3BP5 (SH3 domain binding protein 5)
- ATP5F1D (ATP synthase F1 subunit delta)
- OAT (ornithine aminotransferase)
- BAP1 (BRCA1 associated deubiquitinase 1)
- ATXN10 (ataxin 10)
- DGAT1 (diacylglycerol O-acyltransferase 1)
- MIS18A (MIS18 kinetochore protein A)
- FAM234B (family with sequence similarity 234 member B)
- NPR1 (natriuretic peptide receptor 1)
- LAP3 (leucine aminopeptidase 3)
- TGFB2 (transforming growth factor beta 2)
- CBX3 (chromobox 3)
- KAT8 (lysine acetyltransferase 8)
- ACOX2 (acyl-CoA oxidase 2)
- ZNF83 (zinc finger protein 83)
- CCR9 (C-C motif chemokine receptor 9)
- PTGES (prostaglandin E synthase)
- HACL2 (2-hydroxyacyl-CoA lyase 2)
- KLHL26 (kelch like family member 26)
- LOX (lysyl oxidase)
- CRKL (CRK like proto-oncogene, adaptor protein)
- KCND3 (potassium voltage-gated channel subfamily D member 3)
- PHKB (phosphorylase kinase regulatory subunit beta)
- TLL2 (tolloid like 2)
- UBQLN2 (ubiquilin 2)
- CEP104 (centrosomal protein 104)
- CCND2 (cyclin D2)
- TAX1BP1 (Tax1 binding protein 1)
- DHRS7 (dehydrogenase/reductase 7)
- HLF (HLF transcription factor, PAR bZIP family member)
- FPGS (folylpolyglutamate synthase)
- HIGD1B (HIG1 hypoxia inducible domain family member 1B)
- AMDHD2 (amidohydrolase domain containing 2)
- NHLRC2 (NHL repeat containing 2)
- CACNG5 (calcium voltage-gated channel auxiliary subunit gamma 5)
- EDEM3 (ER degradation enhancing alpha-mannosidase like protein 3)
- CHAC1 (ChaC glutathione specific gamma-glutamylcyclotransferase 1)
- ENDOU (endonuclease, poly(U) specific)
- ARHGEF3 (Rho guanine nucleotide exchange factor 3)
- CCDC30 (coiled-coil domain containing 30)
- RPAIN (RPA interacting protein)
- NPM1 (nucleophosmin 1)
- CST8 (cystatin 8)
- PNP (purine nucleoside phosphorylase)
- ARHGAP28 (Rho GTPase activating protein 28)
- EDA (ectodysplasin A)
- CCHCR1 (coiled-coil alpha-helical rod protein 1)
- PLCE1 (phospholipase C epsilon 1)
- ZNF512B (zinc finger protein 512B)
- PHGDH (phosphoglycerate dehydrogenase)
- CACNB2 (calcium voltage-gated channel auxiliary subunit beta 2)
- JPT2 (Jupiter microtubule associated homolog 2)
- CCDC6 (coiled-coil domain containing 6)
- HLTF (helicase like transcription factor)
- MARS1 (methionyl-tRNA synthetase 1)
- ITGB1BP1 (integrin subunit beta 1 binding protein 1)
- IGHM (immunoglobulin heavy constant mu)
- IGSF3 (immunoglobulin superfamily member 3)
- GJB3 (gap junction protein beta 3)
- CBLB (Cbl proto-oncogene B)
- DCAF11 (DDB1 and CUL4 associated factor 11)
- HIGD2A (HIG1 hypoxia inducible domain family member 2A)
- EI24 (EI24 autophagy associated transmembrane protein)

Down-regulated or lower (145):
- ADAM3A (ADAM metallopeptidase domain 3A (pseudogene))
- CDC16 (cell division cycle 16)
- IGF2R (insulin like growth factor 2 receptor)
- GFI1B (growth factor independent 1B transcriptional repressor)
- BCKDHB (branched chain keto acid dehydrogenase E1 subunit beta)
- POP4 (POP4 ribonuclease P/MRP subunit)
- ADGRB3 (adhesion G protein-coupled receptor B3)
- ATN1 (atrophin 1)
- OPLAH (5-oxoprolinase, ATP-hydrolysing)
- ANKRD12 (ankyrin repeat domain 12)
- ANK2 (ankyrin 2)
- DHX34 (DExH-box helicase 34)
- CACNB1 (calcium voltage-gated channel auxiliary subunit beta 1)
- EVA1B (eva-1 homolog B)
- COL4A6 (collagen type IV alpha 6 chain)
- LSR (lipolysis stimulated lipoprotein receptor)
- CRYGC (crystallin gamma C)
- PAF1 (PAF1 component of Paf1/RNA polymerase II complex)
- HESX1 (HESX homeobox 1)
- MACF1 (microtubule actin crosslinking factor 1)
- EPHB1 (EPH receptor B1)
- HAT1 (histone acetyltransferase 1)
- DUSP3 (dual specificity phosphatase 3)
- CPNE6 (copine 6)
- CMPK1 (cytidine/uridine monophosphate kinase 1)
- ERG (ETS transcription factor ERG)
- DNASE2 (deoxyribonuclease 2, lysosomal)
- BAD (BCL2 associated agonist of cell death)
- CPNE1 (copine 1)
- CD84 (CD84 molecule)
- MTCL1 (microtubule crosslinking factor 1)
- ANKRD2 (ankyrin repeat domain 2)
- ARTN (artemin)
- LINC01565 (long independently transcribed non-coding RNA 1565)
- DSP (desmoplakin)
- RRN3 (RNA polymerase I transcription factor RRN3)
- CDH2 (cadherin 2)
- BEND5 (BEN domain containing 5)
- CCL22 (C-C motif chemokine ligand 22)
- UBE3C (ubiquitin protein ligase E3C)
- LINC00574 (long independently transcribed non-coding RNA 574)
- CAPN1 (calpain 1)
- TP53BP2 (tumor protein p53 binding protein 2)
- ATXN7L1 (ataxin 7 like 1)
- BLMH (bleomycin hydrolase)
- ATP5MJ (ATP synthase membrane subunit j)
- BABAM2 (BRISC and BRCA1 A complex member 2)
- CSGALNACT2 (chondroitin sulfate N-acetylgalactosaminyltransferase 2)
- KNOP1 (lysine rich nucleolar protein 1)
- BLNK (B cell linker)
- ASS1 (argininosuccinate synthase 1)
- DPY19L2P2 (DPY19L2 pseudogene 2)
- SNCA (synuclein alpha)
- TRAM2 (translocation associated membrane protein 2)
- STAT5B (signal transducer and activator of transcription 5B)
- ATF5 (activating transcription factor 5)
- ETF1 (eukaryotic translation termination factor 1)
- ABHD17A (abhydrolase domain containing 17A, depalmitoylase)
- DAXX (death domain associated protein)
- PSME2 (proteasome activator subunit 2)
- TIMM17B (translocase of inner mitochondrial membrane 17B)
- CD47 (CD47 molecule)
- CALR (calreticulin)
- HR44
- DHRS7B (dehydrogenase/reductase 7B)
- CPNE3 (copine 3)
- DENR (density regulated re-initiation and release factor)
- CYB5R4 (cytochrome b5 reductase 4)
- ADGRE3 (adhesion G protein-coupled receptor E3)
- OXCT1 (3-oxoacid CoA-transferase 1)
- BLOC1S1 (biogenesis of lysosomal organelles complex 1 subunit 1)
- GUCY1A2 (guanylate cyclase 1 soluble subunit alpha 2)
- PTK2 (protein tyrosine kinase 2)
- ABCD1 (ATP binding cassette subfamily D member 1)
- CRB1 (crumbs cell polarity complex component 1)
- CNOT4 (CCR4-NOT transcription complex subunit 4)
- GMIP (GEM interacting protein)
- HBB (hemoglobin subunit beta)
- CASP10 (caspase 10)
- GPRASP3 (G protein-coupled receptor associated sorting protein family member 3)
- NRG1 (neuregulin 1)
- GFRA3 (GDNF family receptor alpha 3)
- ADCY2 (adenylate cyclase 2)
- LRRC41 (leucine rich repeat containing 41)
- ARHGAP33 (Rho GTPase activating protein 33)
- AMH (anti-Mullerian hormone)
- FAM50A (family with sequence similarity 50 member A)
- TFDP1 (transcription factor Dp-1)
- PIP4K2B (phosphatidylinositol-5-phosphate 4-kinase type 2 beta)
- HMGCS1 (3-hydroxy-3-methylglutaryl-CoA synthase 1)
- CD33 (CD33 molecule)
- CD81 (CD81 molecule)
- FLOT1 (flotillin 1)
- ERBB2 (erb-b2 receptor tyrosine kinase 2)
- GFPT1 (glutamine--fructose-6-phosphate transaminase 1)
- AKR1C1 (aldo-keto reductase family 1 member C1)
- CRK (CRK proto-oncogene, adaptor protein)
- B4GALT7 (beta-1,4-galactosyltransferase 7)
- XBP1 (X-box binding protein 1)
- GLOD4 (glyoxalase domain containing 4)
- ASB1 (ankyrin repeat and SOCS box containing 1)
- FRAT1 (FRAT regulator of Wnt signaling pathway 1)
- TGFBR2 (transforming growth factor beta receptor 2)
- CALM1 (calmodulin 1)
- ASCL1 (achaete-scute family bHLH transcription factor 1)
- AKTIP (AKT interacting protein)
- H2BC8 (H2B clustered histone 8)
- RPL39L (ribosomal protein L39 like)
- GABRP (gamma-aminobutyric acid type A receptor subunit pi)
- CDH18 (cadherin 18)
- FGFR2 (fibroblast growth factor receptor 2)
- PAICS (phosphoribosylaminoimidazole carboxylase and phosphoribosylaminoimidazolesuccinocarboxamide synthase)
- KIFBP (kinesin family binding protein)
- IL1B (interleukin 1 beta)
- CYP1A1 (cytochrome P450 family 1 subfamily A member 1)
- ABCC6 (ATP binding cassette subfamily C member 6)
- CMAHP (cytidine monophospho-N-acetylneuraminic acid hydroxylase, pseudogene)
- NIBAN1 (niban apoptosis regulator 1)
- COL10A1 (collagen type X alpha 1 chain)
- HLA-DMA (major histocompatibility complex, class II, DM alpha)
- GABRG2 (gamma-aminobutyric acid type A receptor subunit gamma2)
- ABHD5 (abhydrolase domain containing 5, lysophosphatidic acid acyltransferase)
- AMD1 (adenosylmethionine decarboxylase 1)
- CD55 (CD55 molecule (Cromer blood group))
- CDC6 (cell division cycle 6)
- ATP5PD (ATP synthase peripheral stalk subunit d)
- DNPH1 (2'-deoxynucleoside 5'-phosphate N-hydrolase 1)
- BTN3A1 (butyrophilin subfamily 3 member A1)
- RPS6KA1 (ribosomal protein S6 kinase A1)
- AOAH (acyloxyacyl hydrolase)
- ARF4 (ARF GTPase 4)
- FUT2 (fucosyltransferase 2 (H blood group))
- PCM1 (pericentriolar material 1)
- MEF2C (myocyte enhancer factor 2C)
- B3GALT1 (beta-1,3-galactosyltransferase 1)
- ZMYM2 (zinc finger MYM-type containing 2)
- GTF2A2 (general transcription factor IIA subunit 2)
- ARL3 (ARF like GTPase 3)
- ELK4 (ETS transcription factor ELK4)
- CASKIN2 (CASK interacting protein 2)
- TENT4A (terminal nucleotidyltransferase 4A)
- GYS1 (glycogen synthase 1)
- CDKL5 (cyclin dependent kinase like 5)
- GPATCH3 (G-patch domain containing 3)
- CHL1 (cell adhesion molecule L1 like)

Set: CPC006 HCC515 24H-su11652-10.0
